Gene list: BRD-A25736793_everolimus_A549_24_h_3.33_um
Species: Homo sapiens
Database: Harmonizome dataset LINCS L1000 CMAP Signatures of Differentially Expressed Genes for Small Molecules
Set type: small molecule perturbation
Association: gene-small molecule associations by differential expression of gene following small molecule perturbation
Measurement: gene expression by L1000 assay

Increased expression (11):
- TXNIP (thioredoxin interacting protein)
- DUSP6 (dual specificity phosphatase 6)
- CD24 (CD24 molecule)
- PHLDA1 (pleckstrin homology like domain family A member 1)
- GADD45B (growth arrest and DNA damage inducible beta)
- EFEMP1 (EGF-like fibulin extracellular matrix protein 1)
- DDX3Y (DEAD-box helicase 3 Y-linked)
- CLU (clusterin)
- TFPI (tissue factor pathway inhibitor)
- TUBA1A (tubulin alpha 1a)
- ID2 (inhibitor of DNA binding 2)

Decreased expression (11):
- PCK2 (phosphoenolpyruvate carboxykinase 2, mitochondrial)
- PHGDH (phosphoglycerate dehydrogenase)
- SLC7A11 (solute carrier family 7 member 11)
- POPDC3 (popeye domain cAMP effector 3)
- ASNS (asparagine synthetase (glutamine-hydrolyzing))
- POU2AF1 (POU class 2 homeobox associating factor 1)
- IGHD (immunoglobulin heavy constant delta)
- IGLV3-19 (immunoglobulin lambda variable 3-19)
- 1060P11.3
- CEMIP (cell migration inducing hyaluronidase 1)
- SORD (sorbitol dehydrogenase)
